Organism: Homo sapiens
Source: Harmonizome dataset NIBR DRUG-seq U2OS MoA Box Gene Expression Profiles
Set type: drug perturbation
Association: gene-drug perturbation associations by differential expression of gene following drug perturbation
Measurement: gene expression by RNA-seq

Increased expression (58):
- KRT17 (keratin 17)
- HSPB1 (heat shock protein family B (small) member 1)
- CRYAB (crystallin alpha B)
- KRT81 (keratin 81)
- LGALS1 (galectin 1)
- GPC1 (glypican 1)
- MFAP2 (microfibril associated protein 2)
- ID3 (inhibitor of DNA binding 3)
- C19orf33 (chromosome 19 open reading frame 33)
- MYL9 (myosin light chain 9)
- CLU (clusterin)
- GPX4 (glutathione peroxidase 4)
- SELENOM (selenoprotein M)
- FTL (ferritin light chain)
- TAGLN (transgelin)
- PHPT1 (phosphohistidine phosphatase 1)
- S100A6 (S100 calcium binding protein A6)
- RHOC (ras homolog family member C)
- RHOB (ras homolog family member B)
- HCFC1R1 (host cell factor C1 regulator 1)
- GUK1 (guanylate kinase 1)
- KRT5 (keratin 5)
- SSC4D (scavenger receptor cysteine rich family member with 4 domains)
- MVP (major vault protein)
- MZT2B (mitotic spindle organizing protein 2B)
- BLVRB (biliverdin reductase B)
- S100A2 (S100 calcium binding protein A2)
- CRABP2 (cellular retinoic acid binding protein 2)
- TNNT1 (troponin T1, slow skeletal type)
- TMSB4X (thymosin beta 4 X-linked)
- PTOV1 (PTOV1 extended AT-hook containing adaptor protein)
- RPS15A (ribosomal protein S15a)
- FAU (FAU ubiquitin like and ribosomal protein S30 fusion)
- C1orf198 (chromosome 1 open reading frame 198)
- ROMO1 (reactive oxygen species modulator 1)
- NDUFB7 (NADH:ubiquinone oxidoreductase subunit B7)
- MDK (midkine)
- S100A10 (S100 calcium binding protein A10)
- RBP1 (retinol binding protein 1)
- SERF2 (small EDRK-rich factor 2)
- KRT75 (keratin 75)
- RNF187 (ring finger protein 187)
- FSTL3 (follistatin like 3)
- KRT6A (keratin 6A)
- RPL18A (ribosomal protein L18a)
- VAT1 (vesicle amine transport 1)
- TAGLN2 (transgelin 2)
- RABAC1 (Rab acceptor 1)
- TMSB10 (thymosin beta 10)
- AGXT (alanine--glyoxylate aminotransferase)
- YIF1A (Yip1 interacting factor homolog A, membrane trafficking protein)
- REXO2 (RNA exonuclease 2)
- LMNA (lamin A/C)
- KRT13 (keratin 13)
- VPS28 (VPS28 subunit of ESCRT-I)
- CYB5R3 (cytochrome b5 reductase 3)
- TPI1 (triosephosphate isomerase 1)
- HELQ (helicase, POLQ like)

Decreased expression (50):
- TGM2 (transglutaminase 2)
- MT2A (metallothionein 2A)
- MYEOV (myeloma overexpressed)
- ETV4 (ETS variant transcription factor 4)
- COTL1 (coactosin like F-actin binding protein 1)
- IL18 (interleukin 18)
- DNAJC5 (DnaJ heat shock protein family (Hsp40) member C5)
- ITGB5 (integrin subunit beta 5)
- PLEK2 (pleckstrin 2)
- AMIGO2 (adhesion molecule with Ig like domain 2)
- PIGS (phosphatidylinositol glycan anchor biosynthesis class S)
- CATSPER1 (cation channel sperm associated 1)
- ZW10 (zw10 kinetochore protein)
- TIMM10B (translocase of inner mitochondrial membrane 10B)
- RRM2 (ribonucleotide reductase regulatory subunit M2)
- GNB5 (G protein subunit beta 5)
- SYPL1 (synaptophysin like 1)
- RABIF (RAB interacting factor)
- CCN2 (cellular communication network factor 2)
- TIPRL (TOR signaling pathway regulator)
- MAGEA11 (MAGE family member A11)
- SUGP2 (SURP and G-patch domain containing 2)
- HMGA1 (high mobility group AT-hook 1)
- AEN (apoptosis enhancing nuclease)
- NBR1 (NBR1 autophagy cargo receptor)
- PA2G4 (proliferation-associated 2G4)
- TXNDC11 (thioredoxin domain containing 11)
- SPRED2 (sprouty related EVH1 domain containing 2)
- ESCO2 (establishment of sister chromatid cohesion N-acetyltransferase 2)
- GAR1 (GAR1 ribonucleoprotein)
- EIF2AK4 (eukaryotic translation initiation factor 2 alpha kinase 4)
- TLNRD1 (talin rod domain containing 1)
- KANSL2 (KAT8 regulatory NSL complex subunit 2)
- PIGBOS1 (PIGB opposite strand 1)
- IFT57 (intraflagellar transport 57)
- ZNF574 (zinc finger protein 574)
- DHX57 (DExH-box helicase 57)
- KIF23 (kinesin family member 23)
- CIAO2A (cytosolic iron-sulfur assembly component 2A)
- EVA1A (eva-1 homolog A, regulator of programmed cell death)
- FOSL1 (FOS like 1, AP-1 transcription factor subunit)
- MAP1LC3B2 (microtubule associated protein 1 light chain 3 beta 2)
- HNRNPAB (heterogeneous nuclear ribonucleoprotein A/B)
- ANKRD40 (ankyrin repeat domain 40)
- KIF5B (kinesin family member 5B)
- PSMD2 (proteasome 26S subunit ubiquitin receptor, non-ATPase 2)
- TMEM167B (transmembrane protein 167B)
- ETV5 (ETS variant transcription factor 5)
- YY1AP1 (YY1 associated protein 1)
- NUDT15 (nudix hydrolase 15)

Gene set: AD-40-WB93_10uM
Dose=10uM, Avutometinib, MEK1 Inhibitors targeting MAP2K1 (Novartis, 16719221)
Link: https://pubchem.ncbi.nlm.nih.gov/compound/16719221
